Organism: Homo sapiens
Source: Harmonizome dataset LINCS L1000 CMAP Signatures of Differentially Expressed Genes for Small Molecules
Set type: small molecule perturbation
Association: gene-small molecule associations by differential expression of gene following small molecule perturbation
Measurement: gene expression by L1000 assay

Increased expression (88):
- 1060P11.3
- ADA2 (adenosine deaminase 2)
- ADM (adrenomedullin)
- AQP9 (aquaporin 9)
- ATF3 (activating transcription factor 3)
- ATP2A3 (ATPase sarcoplasmic/endoplasmic reticulum Ca2+ transporting 3)
- AZGP1 (alpha-2-glycoprotein 1, zinc-binding)
- BAG3 (BAG cochaperone 3)
- BLNK (B cell linker)
- CA2 (carbonic anhydrase 2)
- CCDC86 (coiled-coil domain containing 86)
- CD55 (CD55 molecule (Cromer blood group))
- CDKN1A (cyclin dependent kinase inhibitor 1A)
- CEBPB (CCAAT enhancer binding protein beta)
- CFB (complement factor B)
- CHI3L1 (chitinase 3 like 1)
- CNPY3 (canopy FGF signaling regulator 3)
- DEPTOR (DEP domain containing MTOR interacting protein)
- DNAJB1 (DnaJ heat shock protein family (Hsp40) member B1)
- DOK5 (docking protein 5)
- DUSP1 (dual specificity phosphatase 1)
- ECM1 (extracellular matrix protein 1)
- EGR1 (early growth response 1)
- EMP2 (epithelial membrane protein 2)
- FGG (fibrinogen gamma chain)
- FHL1 (four and a half LIM domains 1)
- FHL2 (four and a half LIM domains 2)
- FIS1 (fission, mitochondrial 1)
- FOLR1 (folate receptor alpha)
- FOS (Fos proto-oncogene, AP-1 transcription factor subunit)
- GADD45A (growth arrest and DNA damage inducible alpha)
- GADD45B (growth arrest and DNA damage inducible beta)
- GAL (galanin and GMAP prepropeptide)
- GEM (GTP binding protein overexpressed in skeletal muscle)
- GLA (galactosidase alpha)
- H2BC12 (H2B clustered histone 12)
- HBB (hemoglobin subunit beta)
- HERPUD1 (homocysteine inducible ER protein with ubiquitin like domain 1)
- HMOX1 (heme oxygenase 1)
- HSPA1A (heat shock protein family A (Hsp70) member 1A)
- HSPA6 (heat shock protein family A (Hsp70) member 6)
- HSPH1 (heat shock protein family H (Hsp110) member 1)
- ID2 (inhibitor of DNA binding 2)
- ID3 (inhibitor of DNA binding 3)
- IER5 (immediate early response 5)
- IGFBP3 (insulin like growth factor binding protein 3)
- IGL (immunoglobulin lambda locus)
- IL6 (interleukin 6)
- JCHAIN (joining chain of multimeric IgA and IgM)
- JUN (Jun proto-oncogene, AP-1 transcription factor subunit)
- KLF10 (KLF transcription factor 10)
- KLF4 (KLF transcription factor 4)
- KLHL41 (kelch like family member 41)
- LDOC1 (LDOC1 regulator of NFKB signaling)
- MMP1 (matrix metallopeptidase 1)
- MRPL18 (mitochondrial ribosomal protein L18)
- MT1E (metallothionein 1E)
- MT1F (metallothionein 1F)
- MT1G (metallothionein 1G)
- MT1M (metallothionein 1M)
- MT1X (metallothionein 1X)
- MYBL1 (MYB proto-oncogene like 1)
- NCOA3 (nuclear receptor coactivator 3)
- NDRG1 (N-myc downstream regulated 1)
- PDGFA (platelet derived growth factor subunit A)
- PLK2 (polo like kinase 2)
- PMAIP1 (phorbol-12-myristate-13-acetate-induced protein 1)
- PPP1R3C (protein phosphatase 1 regulatory subunit 3C)
- RARRES2 (retinoic acid receptor responder 2)
- RGS2 (regulator of G protein signaling 2)
- RHOB (ras homolog family member B)
- SAT1 (spermidine/spermine N1-acetyltransferase 1)
- SCG5 (secretogranin V)
- SCUBE2 (signal peptide, CUB domain and EGF like domain containing 2)
- SERPINA3 (serpin family A member 3)
- SERPING1 (serpin family G member 1)
- SFRP1 (secreted frizzled related protein 1)
- SGK1 (serum/glucocorticoid regulated kinase 1)
- SOD2 (superoxide dismutase 2)
- SPRED2 (sprouty related EVH1 domain containing 2)
- TFF1 (trefoil factor 1)
- TIPARP (TCDD inducible poly(ADP-ribose) polymerase)
- TXNRD1 (thioredoxin reductase 1)
- UGDH (UDP-glucose 6-dehydrogenase)
- VAMP8 (vesicle associated membrane protein 8)
- VEGFA (vascular endothelial growth factor A)
- XIST (X inactive specific transcript)
- ZFP36 (ZFP36 zinc finger CCCH-type)

Decreased expression (49):
FOXC1, HOXA10, TRIM44, MGP, IGF2BP3, ALDH1A1, AREG, HS2ST1, GPM6A, PCDH9, ITM2A, SLC26A2, TMT1A, NRN1, DDX17, CCNF, UGT2B28, EREG, LTBP3, CCND1, TMF1, IKZF1, TGFBR2, IL13RA2, PDXK,
RNF167, AURKA, TSPAN8, CDC42, ADAM28, FABP4, UCHL1, WSB2, ITPR1, METRN, IFITM1, LAPTM4B, MAGED1, SELENOP, PCCB, GTPBP8, CHRDL1, MAF, IGF1R, CAMK2N1, CADM1, DLD, HOMER1, ABHD2

Gene set: BRD-K68143200_-666_A375_6.0_h_10.0_um
